Gene set: SPARC
Organism: Homo sapiens
Source: Harmonizome dataset CM4AI KOLF21J CRISPRi Gene Perturbation Atlas
Set type: gene perturbation
Association: gene-gene perturbation associations by differential expression of gene A following perturbation of gene B
Measurement: gene expression by RNA-seq
secreted protein, acidic, cysteine-rich (osteonectin). This gene encodes a cysteine-rich acidic matrix-associated protein. The encoded protein is required for the collagen in bone to become calcified but is also involved in extracellular matrix synthesis and promotion of changes to cell shape. The gene product has been associated with tumor suppression but has also been correlated with metastasis based on changes to cell shape which can promote tumor cell invasion. [provided by RefSeq, Dec 2011] (NCBI Entrez Gene Database, 6678)

Increased expression (221):
CSTA, SLC5A7, CCER2, P2RY6, C5AR2, NYX, PRRX1, NTRK1, PARP10, CCL5, ADM5, HAO2, DNAJC22, ABCA4, TMEM236, UNC13C, SLC39A5, USP26, TTC24, ZNF436, KCNE1, TNFSF10, SLC30A4, CD160, ZNF662,
TCHH, SLC26A1, C21orf140, AADACL4, MUC5B, SIGLEC9, XCL2, TAL2, GIMAP4, SPINT3, HOXB1, HAND1, ACY3, HMX3, BMP3, PRDM12, PTK6, MUC22, SPRR1B, LRRC63, WNT8B, NPIPA3, S100A5, LCN12, MS4A14,
SLC9C2, CD3D, MUC1, MAGEA8, PDF, WNT16, UGT2B7, ARL14EPL, PARVG, CSAG1, GDF7, GDF9, KRT82, KIF13A, FAM90A11, SPATA31H1, SMIM42, FYB2, AKAIN1, TUBB8B, RTL9, GBP3, LRRC70, ADIG, LYRM2,
CFHR2, LY86, LILRA4, AVPR1B, CYP2A13, CX3CL1, TXNDC8, NTRK2, LIPF, C1QL2, RNF113B, TPTE, DMBX1, ULBP1, PANX3, NKX2-4, NKX2-2, FAM90A24, KCNV1, OTOP1, ENDOU, APOH, OR13G1, LGALS12, OR6X1,
DEFB135, PLA2G4D, F13B, SERPIND1, FCN1, FIGLA, IHH, TBC1D21, CYP8B1, RBMXL2, SIGLEC15, KLK12, DLX2, VWA7, MCCD1, MAB21L1, CDH19, PKDREJ, WFDC9, GCOM1, OR9A2, PRSS33, KLHL1, CST1, TSPAN19,
C9orf57, PHACTR3, BIN2, NLRP5, LY6G6C, PDK4, IL17B, ST18, PADI6, CHST2, CHRDL2, C5orf46, POU3F3, CLCA2, CRTAM, PXT1, ANGPTL3, GPR174, GOLGA8T, CROCC2, GRAPL, SLC35A3, LIG1, DDX4, CDH1,
CLIC6, FKBP10, CERS3, SPAG4, PRAM1, FANCD2OS, GRIN2A, RARRES2, STX19, SFRP4, KLHDC8A, C1orf116, NCCRP1, ALX4, CRYGN, CCDC27, FAM216B, CDH23, DEFB131B, ZAR1L, RSPH10B2, AWAT1, RSF1, RBP5, MAP3K21,
GMCL1, RB1CC1, HSD11B2, LRP6, IFT80, HTT, PDZD9, PARK7, ARR3, TENT4A, EDEM3, CTDSP1, MYO19, IRF2BPL, GDPD3, FAM110D, POLR1G, PPIG, OSBPL3, ALDH18A1, LUZP2, KIAA0319, GANC, EPHX3, TMUB1,
ADSL, NCOR1, BMS1, WNK3, SBSPON, TBCC, CMTM2, ETFRF1, EDARADD, RGS3, TBC1D20, BACE1, FAAP100, ASTN2, ACTN2, H2AC16, ZNF568, WDR53, PSMC2, TET1, EMC4

Decreased expression (81):
SIAH3, KCNK2, COL6A6, NBPF8, PEAK3, ATOH8, CSNK2A3, NR4A3, SOST, TMEM88, TMEM215, TRPM1, DLL4, OLFM3, SLC35G5, CBLIF, VSIR, SPI1, TLR7, MAG, PCDHB10, SPINK5, AKR1C2, GLUD2, EPX,
GDF6, GPR68, FAM120B, NPM2, ZNF813, CDIP1, GRIA3, NOXRED1, RPL14, ANKRD65, SURF2, FAM149A, NOL12, HPSE, ZNF846, COXFA4, CD79B, SPARC, RECQL4, GLB1L3, IHO1, MYL3, SLC22A6, SHOX, TMEM65,
ANOS1, SLCO1B1, SAXO4, MBLAC2, ZNF761, ACACB, CAPN15, CSNK1G1, ALG14, OMA1, LDHAL6A, VEPH1, RUNX1T1, PLEK2, MAT1A, TMEM260, TMEM145, ZNF480, MRPS34, HEXIM2, DCAF8, TMPO, ZRANB1, NFKBIE, RPS10,
HS6ST1, SUMO1, ABHD2, ABHD18, TRIM13, MDH2
